Organism: Homo sapiens
Source: Harmonizome dataset Carcinogenome Chemical Perturbation Carcinogenicity Signatures
Set type: small molecule perturbation
Association: gene-small molecule perturbation associations by differential expression of gene following small molecule perturbation
Measurement: gene expression by L1000 assay

Increased expression (27):
CBR3, CHMP6, STIMATE, GPATCH8, PRR15L, HERC6, MNAT1, BLMH, MAMLD1, NOTCH1, GNAI1, UBQLN2, HLA-DMA, NFKBIE, NOSIP, DCUN1D4, PPARG, SQOR, SUV39H1, NUDT9, ADAT1, PRKCH, INPP4B, IDE, SSBP2,
RXYLT1, CDPF1

Decreased expression (24):
- LDHD (lactate dehydrogenase D)
- STK25 (serine/threonine kinase 25)
- THAP11 (THAP domain containing 11)
- DNAJA3 (DnaJ heat shock protein family (Hsp40) member A3)
- ITGB1BP1 (integrin subunit beta 1 binding protein 1)
- RPN1 (ribophorin I)
- OXA1L (OXA1L mitochondrial inner membrane insertase)
- IARS2 (isoleucyl-tRNA synthetase 2, mitochondrial)
- YME1L1 (YME1 like 1 ATPase)
- CTSD (cathepsin D)
- YTHDF1 (YTH N6-methyladenosine RNA binding protein F1)
- SLC7A5 (solute carrier family 7 member 5)
- ZMIZ1 (zinc finger MIZ-type containing 1)
- MAPK13 (mitogen-activated protein kinase 13)
- HERPUD1 (homocysteine inducible ER protein with ubiquitin like domain 1)
- CRK (CRK proto-oncogene, adaptor protein)
- GNAS (GNAS complex locus)
- CCP110 (centriolar coiled-coil protein 110)
- EIF5 (eukaryotic translation initiation factor 5)
- MYH9 (myosin heavy chain 9)
- WASHC4 (WASH complex subunit 4)
- CASP3 (caspase 3)
- PCNA (proliferating cell nuclear antigen)
- PTPRK (protein tyrosine phosphatase receptor type K)

Gene list: CRCGN013_HEPG2_24H:G09
sodium-nitrite 10.25 um perturbation at 24 h in HEPG2 (Carcinogenome)
